Organism: Homo sapiens
Source: BioGRID ORCS
Library: Toronto Knockout version 3 (TKOv3) (CRISPRn, knockout, Cas9)
Format: Pool, positive and negative selection
Genes scored: 17379
Analysis: DrugZ
Hit criterion: Score.1 (Z-score) < -3.0 OR Score.1 (Z-score) > 6.0
Study: Olivieri M (2020), PMID 32649862

Hits (69):
- GTF2H5 (general transcription factor IIH subunit 5): Z-score -19.3
- ERCC8 (ERCC excision repair 8, CSA ubiquitin ligase complex subunit): Z-score -19
- ERCC5 (ERCC excision repair 5, endonuclease): Z-score -14.5
- UVSSA (UV stimulated scaffold protein A): Z-score -13.7
- REV1 (REV1 DNA directed polymerase): Z-score -12.6
- RFWD3 (ring finger and WD repeat domain 3): Z-score -10.7
- ERCC6 (ERCC excision repair 6, chromatin remodeling factor): Z-score -10.1
- RAD18 (RAD18 E3 ubiquitin protein ligase): Z-score -9.05
- WHR1 (winged helix repair factor 1): Z-score -8.07
- REV3L (REV3 like, DNA directed polymerase zeta catalytic subunit): Z-score -7.78
- MAD2L2 (mitotic arrest deficient 2 like 2): Z-score -7.6
- EXO1 (exonuclease 1): Z-score -7.57
- HUS1 (HUS1 checkpoint clamp component): Z-score -7.03
- SCAI (suppressor of cancer cell invasion): Z-score -7.03
- RAD1 (RAD1 checkpoint DNA exonuclease): Z-score -6.49
- STIP1 (stress induced phosphoprotein 1): Z-score -6.33
- UFSP2 (UFM1 specific peptidase 2): Z-score -6
- UBA5 (ubiquitin like modifier activating enzyme 5): Z-score -5.8
- ODR4 (odr-4 GPCR localization factor homolog): Z-score -5.65
- CBX1 (chromobox 1): Z-score -5.61
- XPC (XPC complex subunit, DNA damage recognition and repair factor): Z-score -5.37
- USP7 (ubiquitin specific peptidase 7): Z-score -5.32
- UBA3 (ubiquitin like modifier activating enzyme 3): Z-score -5.24
- HSP90AB1 (heat shock protein 90 alpha family class B member 1): Z-score -5.12
- RAD9A (RAD9 checkpoint clamp component A): Z-score -5.05
- CAND1 (cullin associated and neddylation dissociated 1): Z-score -5
- ERCC1 (ERCC excision repair 1, endonuclease non-catalytic subunit): Z-score -4.92
- PRIMPOL (primase and DNA directed polymerase): Z-score -4.46
- XPA (XPA, DNA damage recognition and repair factor): Z-score -4.43
- INTS13 (integrator complex subunit 13): Z-score -4.38
- ATR (ATR checkpoint kinase): Z-score -4.37
- POLK (DNA polymerase kappa): Z-score -4.32
- CNOT2 (CCR4-NOT transcription complex subunit 2): Z-score -4.27
- HSPA4 (heat shock protein family A (Hsp70) member 4): Z-score -4.17
- LMNB1 (lamin B1): Z-score -3.98
- MACIR (macrophage immunometabolism regulator): Z-score -3.97
- UFL1 (UFM1 specific ligase 1): Z-score -3.96
- CYLD (CYLD lysine 63 deubiquitinase): Z-score -3.95
- PTPA (protein phosphatase 2 phosphatase activator): Z-score -3.89
- RPS6KA6 (ribosomal protein S6 kinase A6): Z-score -3.76
- DDX11 (DEAD/H-box helicase 11): Z-score -3.71
- SEMA4C (semaphorin 4C): Z-score -3.5
- CDC25C (cell division cycle 25C): Z-score -3.48
- SPOP (speckle type BTB/POZ protein): Z-score -3.47
- UBE2M (ubiquitin conjugating enzyme E2 M): Z-score -3.38
- MCM8 (minichromosome maintenance 8 homologous recombination repair factor): Z-score -3.33
- HROB (homologous recombination factor with OB-fold): Z-score -3.31
- RBM39 (RNA binding motif protein 39): Z-score -3.3
- ERCC4 (ERCC excision repair 4, endonuclease catalytic subunit): Z-score -3.29
- BCL6 (BCL6 transcription repressor): Z-score -3.27
- IGSF1 (immunoglobulin superfamily member 1): Z-score -3.27
- RALGAPB (Ral GTPase activating protein non-catalytic subunit beta): Z-score -3.25
- PSMC3IP (PSMC3 interacting protein): Z-score -3.25
- CENPU (centromere protein U): Z-score -3.21
- PLAC1 (placenta associated 1): Z-score -3.2
- LRRC57 (leucine rich repeat containing 57): Z-score -3.2
- INTS10 (integrator complex subunit 10): Z-score -3.17
- SBDS (SBDS ribosome maturation factor): Z-score -3.15
- TMEM87A (transmembrane protein 87A): Z-score -3.15
- POLG2 (DNA polymerase gamma 2, accessory subunit): Z-score -3.12
- NRIP1 (nuclear receptor interacting protein 1): Z-score -3.12
- AP2S1 (adaptor related protein complex 2 subunit sigma 1): Z-score -3.11
- SMAD4 (SMAD family member 4): Z-score -3.08
- C9orf57 (chromosome 9 open reading frame 57): Z-score -3.08
- NAALADL1 (N-acetylated alpha-linked acidic dipeptidase like 1): Z-score -3.06
- USP14 (ubiquitin specific peptidase 14): Z-score -3.06
- PALM2AKAP2 (PALM2 and AKAP2 fusion): Z-score -3.05
- ZNF221 (zinc finger protein 221): Z-score -3.04
- ANAPC15 (anaphase promoting complex subunit 15): Z-score -3.03

Screen: Increased/decreased drug resistance in hTERT-RPE1, Benzo[a]pyrene Diol Epoxide (BPDE) 200.0 nM
KO of genes with a negative Z-score confers sensitivity to drug KO of genes with a positive Z-score confers resistance to drug
Cells: hTERT-RPE1 (Retinal Pigment Epithelium Cell Line)
Setup: Drug Exposure, 18 Days, Benzo[a]pyrene Diol Epoxide (BPDE) 200.0 nM
Phenotype: response to chemicals
